Organism: Homo sapiens
Source: CM4AI KOLF21J CRISPRi Gene Perturbation Atlas, Harmonizome

Up-regulated genes (244):
AASDH ABCA13 ABCA3 ABCA8 ABCA9 ABCC9 ACTN1 ADAM8 AGBL1 AIFM3 AIP AKAP5 ANGPTL7 ANKRA2 APOBEC3H ARL5B ATP5PF BCL2L15 BTN1A1 BTNL3 C9orf152 CCDC152 CCDC78 CCDC83 CCNB3
CCNP CD248 CENPT CFAP184 CFAP74 CHRNA10 CHTF8 CHURC1 CLUL1 CNKSR1 COL15A1 CSAD CST9 CSTL1 CXCL1 DACT2 DCDC2 DCPH1 DDX11 DISP2 DLEU7 DLX3 DNAJB13 DRP2 DUSP9
EFCAB3 EIF2B1 EIF3I EML6 EMX2 FBLN7 FGF18 FIMP1 FMO2 FNDC9 FOLR1 FUT3 GABRR2 GADL1 GARIN6 GBP4 GHRL GIPR GNGT2 GOLGA6L7 GP1BB GPR151 H2AC20 H3-5 H4C11
H4C15 HHIPL1 HIGD2B HIPK4 HOMER1 HSD17B12 HSD3B7 HTR3B HTR7 IGFL3 IL18R1 IL40 IL5 ITPKB KCNAB1 KCNC2 KCNJ4 KCNK6 KCNK7 KDM8 KHDC1 KIF12 KIF21A LAMB3 LCN12
LHB LHX8 LIN7B LKAAEAR1 LMTK1 LMX1B LOC124906892 LRRC39 LRRC55 LRRC66 LRTM1 LTB4R2 LYG2 MAPK15 MATCAP2 ME3 MEGF10-DT MEIG1 MPL MS4A4E MSC MST1R MT1A MYDGF MYH10
MYH3 MYOC NOTCH2NLR NPY5R NRSN1 NT5C1B NT5DC4 NTSR1 NUDC OPTC OSTN P2RX2 PADI1 PCDHA13 PCDHGA9 PGC PGGHG PMM2 PMP22 POLG PRAP1 PRB3 PROZ PTN PYGB
R3HDML RANBP3 RASGRP3 RBFOX1 RDH16 REXO4 RFPL3 RIBC1 RIOK3 RNASEL RNF181 ROPN1 ROPN1B RORC RTL9 RXYLT1 SAP30L SAXO4 SAXO5 SBSN SCGB1A1 SGK3 SIAH3 SLC16A3 SLC17A8
SLC18A1 SLC22A14 SLC35D3 SLC35E4 SLC36A4 SLC39A4 SLC6A20 SLC6A3 SMIM31 SMIM32 SMIM38 SMIM45 SMLR1 SNORC SPAG6 SPMIP9 SPP2 SPTBN5 SRRM5 ST14 ST8SIA5 STARD6 STK32B STXBP6 SUGCT
SULT1C4 SULT2B1 SYTL4 SYTL5 TAFA3 TBPL2 TCEA3 TCF7L2 TEX46 TFEB TGFBR2 TLDC2 TLR2 TMED6 TMEM179 TMEM248 TNFSF10 TOR4A TPRG1 TRIM54 TTC22 TTLL2 TXLNB UBE2T UBE4A
UPK3B USE1 UTS2B VAT1L WIPF1 WTAP XKR9 XPNPEP1 ZBED6 ZBTB7B ZCCHC4 ZKSCAN3 ZMYND10 ZNF431 ZNF518B ZNF519 ZP1 ZSCAN20 ZWILCH

Silenced gene: OLFM1
